CPC014 PC3 6H-BRD-U29336476-10.0
Homo sapiens, Enrichr library LINCS L1000 Chem Pert

Set type: genes differentially expressed after treatment with a drug or compound
Resource: https://clue.io/

Up-regulated or higher (111):
CD4, DTNA, CEP68, ABR, LHCGR, APOE, PRDM4, ZNF329, PLXNB2, PSG3, NR4A2, FZD9, PTMA, CCDC91, JUN, ATOSB, ARHGAP6, ENSA, NOTCH1, ALDH9A1, ATP6V0A1, RFX1, COX7C, EI24, IFI44L,
PLPBP, PPIA, AKAP13, RASGRP2, NAP1L1, DICER1, ITGA4, APMAP, PAGR1, MSX1, TBC1D9B, CNOT3, HSP90B1, PGGT1B, RSU1, MIA2, ANGEL2, HAVCR1, LAMP2, JMJD7, PROM1, CLU, SHTN1, HLA-DRA, WNT7A,
ZWILCH, NEU2, CENPN, CALCRL, NFIB, COPS7B, PRPH, SYNRG, KERA, OR7A5, CAPN10, TCF12, NRTN, CLEC1B, TMEM230, IGFBP1, LAP3, IGHM, RASA1, FOXC2, C2CD2L, PIGF, DNMT1, CPA2, LETM1,
PDE4DIP, TMEM97, TGM2, APBB2, KCNMA1, PHC1, MEAK7, CFH, P4HA2, CDC14B, NPM1, IBTK, ALDOA, ATXN2L, IGF1R, NRXN3, WSB2, AHCYL2, CHML, ZNF407, KCND3, CNOT8, TAOK2, TAF1A, SLC27A3,
NRSN2, CCND2, ODR4, TCP11L1, UBE2C, DCLK1, SFRP1, HSPH1, RETREG2, CDKL3, MELK

Down-regulated or lower (84):
- ADCY2 (adenylate cyclase 2)
- ADK (adenosine kinase)
- AK2 (adenylate kinase 2)
- AKR1C1 (aldo-keto reductase family 1 member C1)
- ALX3 (ALX homeobox 3)
- AP1M2 (adaptor related protein complex 1 subunit mu 2)
- AP3S2 (adaptor related protein complex 3 subunit sigma 2)
- AQP1 (aquaporin 1 (Colton blood group))
- ARAP2 (ArfGAP with RhoGAP domain, ankyrin repeat and PH domain 2)
- ARHGAP15 (Rho GTPase activating protein 15)
- ARHGAP25 (Rho GTPase activating protein 25)
- ARHGAP35 (Rho GTPase activating protein 35)
- ARID4B (AT-rich interaction domain 4B)
- ASMT (acetylserotonin O-methyltransferase)
- ATF1 (activating transcription factor 1)
- ATXN7L1 (ataxin 7 like 1)
- B4GALT1 (beta-1,4-galactosyltransferase 1)
- BABAM2 (BRISC and BRCA1 A complex member 2)
- BAHCC1 (BAH domain and coiled-coil containing 1)
- BCR (BCR activator of RhoGEF and GTPase)
- BMP7 (bone morphogenetic protein 7)
- C2 (complement C2)
- CADM4 (cell adhesion molecule 4)
- CAMK2B (calcium/calmodulin dependent protein kinase II beta)
- CASP3 (caspase 3)
- CCDC15 (coiled-coil domain containing 15)
- CENPM (centromere protein M)
- CENPS (centromere protein S)
- CEP131 (centrosomal protein 131)
- CHD3 (chromodomain helicase DNA binding protein 3)
- CHMP1B (charged multivesicular body protein 1B)
- CLDN14 (claudin 14)
- CLDN7 (claudin 7)
- CLN5 (CLN5 lysosomal BMP synthase)
- CREB1 (cAMP responsive element binding protein 1)
- CRHR2 (corticotropin releasing hormone receptor 2)
- CTTN (cortactin)
- CYP3A7 (cytochrome P450 family 3 subfamily A member 7)
- DDX19A (DEAD-box helicase 19A)
- DENR (density regulated re-initiation and release factor)
- DMAC2L (distal membrane arm assembly component 2 like)
- DSG2 (desmoglein 2)
- DSP (desmoplakin)
- EIF4E2 (eukaryotic translation initiation factor 4E family member 2)
- ELK4 (ETS transcription factor ELK4)
- EPB41L2 (erythrocyte membrane protein band 4.1 like 2)
- ERAP1 (endoplasmic reticulum aminopeptidase 1)
- FANCI (FA complementation group I)
- FDFT1 (farnesyl-diphosphate farnesyltransferase 1)
- FHL2 (four and a half LIM domains 2)
- FOXG1 (forkhead box G1)
- GATA3 (GATA binding protein 3)
- GNPDA1 (glucosamine-6-phosphate deaminase 1)
- GPAA1 (glycosylphosphatidylinositol anchor attachment 1)
- HNRNPH2 (heterogeneous nuclear ribonucleoprotein H2)
- IL13RA1 (interleukin 13 receptor subunit alpha 1)
- IPO13 (importin 13)
- JMJD6 (jumonji domain containing 6, arginine demethylase and lysine hydroxylase)
- JPT2 (Jupiter microtubule associated homolog 2)
- KIF2C (kinesin family member 2C)
- KLHL21 (kelch like family member 21)
- LINC00574 (long independently transcribed non-coding RNA 574)
- LMO4 (LIM domain only 4)
- LPGAT1 (lysophosphatidylglycerol acyltransferase 1)
- MRPL19 (mitochondrial ribosomal protein L19)
- MTCL1 (microtubule crosslinking factor 1)
- NPAS2 (neuronal PAS domain protein 2)
- NRAS (NRAS proto-oncogene, GTPase)
- NUSAP1 (nucleolar and spindle associated protein 1)
- PCM1 (pericentriolar material 1)
- PEX5 (peroxisomal biogenesis factor 5)
- PHKB (phosphorylase kinase regulatory subunit beta)
- PIGV (phosphatidylinositol glycan anchor biosynthesis class V)
- PRR15L (proline rich 15 like)
- RAC2 (Rac family small GTPase 2)
- RUVBL1 (RuvB like AAA ATPase 1)
- SEMA3B (semaphorin 3B)
- SGF29 (SAGA complex associated factor 29)
- SH3BP5 (SH3 domain binding protein 5)
- SMNDC1 (survival motor neuron domain containing 1)
- TFDP1 (transcription factor Dp-1)
- TIAM1 (TIAM Rac1 associated GEF 1)
- TRPV6 (transient receptor potential cation channel subfamily V member 6)
- USP14 (ubiquitin specific peptidase 14)
